Chip-Seq Bmi1 Ring1B-Silenced C4-2 GSE97831 2
Homo sapiens, Enrichr library RNAseq Automatic GEO Signatures Human

Study: GSE97831
Set type: genes differentially expressed between conditions of a GEO RNA-seq study

Up-regulated or higher (250):
LAD1, RPL8, H4C5, TMEM258, H2BC12L, SMARCE1, H2BC13, EEF1G, RPS3, NAP1L1, RPS27A, SNRPB, TPT1, LYPLA2, MAGEA12, OSR2, FAU, ANP32E, COXFA4, H3C14, RPL12, RPL5, RPS14, PCDH7, LAS1L,
RPS3A, H2BC4, SAP18, H3C2, H1-4, ATP6V1B2, AL513122.1, RPS8, RP1-34B20.21, ATP5MG, LMO4, RPL3, PHB1, SERPINI1, H2BC5, RPL13A, YRDC, YBX1, NOP10, IMPDH2, RPS28, PPIA, TMEM14B, RPL28, UQCR10,
RPL23A, RPS18, TRAF4, NASP, H3-3B, ATP5PB, RPS17, RPL36A, CBX1, RPL17, RPL27A, DUSP2, UQCRC2, BAMBI, ATP5MF, H4C8, RPL19, CFL1, SELENBP1, SPRYD4, NDUFB3, RPL34, PIGT, PGK1, RPL31,
EI24, NDUFS5, HNRNPH2, TOMM7, MYL6, RPS5, TAF9, H4C3, RPS27, HSPD1, NOP16, ASB13, RHOV, DNAJA1, H3C15, SNRPD1, TUBB, H2AC17, TCEAL4, EIF4B, MLLT3, RPL10, RPS12, SNU13, CCNG1,
PFN1, HSPA8, RPL11, IK, GAGE12F, RPS25, QARS, RPL32, BPGM, SNRPG, STMN1, RPS20, SNRPC, NSA2, M6PR, MEA1, RPL22, RPL21, RPL7, AEN, H4C14, ZPR1, H3C13, ZMAT2, CDKN1A,
RPS2, ATP5PO, RPL26, EPHA3, ATP6V1E1, RPL37, RPL37A, HSPE1, SELENOH, RPS26, TFRC, NECAP1, PLLP, TBPL1, NEDD8, CBLN2, EEF1E1-BLOC1S5, CDC42SE1, AHCY, EEF1A1, NDUFA7, H2BC18, EIF3A, LAMTOR1, NME1,
ALAS1, RPL26L1, PES1, TUBA1C, UBA52, ATP5MC2, CAPZA1, H2AZ1, EIF3C, MRPS12, H1-5, ABT1, MT-CO3, RPL18A, RPL41, UQCRB, CHCHD2, RPLP0, HDHD5, NDUFA2, PCSK5, CCT3, KLHDC3, PRELID1, CCT2,
AATF, RPL30, RPL27, RPS6KB2, ALDOC, TPI1, H2AC18, RPL6, HNRNPA1, EIF3D, ATP5F1E, RPL35A, H4C11, RPS21, RPL36AL, RPS13, SNRPD2, COX6B1, RPL4, RPL39, H3C10, TXNDC17, RPL35, COX7A2, RPS23,
SLC39A9, RPL29, GPS2, SNX12, LMBR1L, PNN, SFT2D1, TNFRSF10D, GTF2H2B, RPS4X, TCP1, RPL14, MT1X, GAGE12G, RPS15, TOMM22, PLCG2, UQCRH, RPS6, TOMM6, IMP4, TMA7, RHOC, ATP6V1F, RPS7,
ADIPOR1, CCT8, CCT6A, ALDH3B2, SLC25A6, RPS15A, RPS11, COX7C, PFDN2, NPC2, TUBA1A, MRPL35, EIF3H, RPSA, H2BC15, RPL38, KARS1, RORC, ATP5F1B, RPL23, TUBA1B, PBXIP1, RPL10A, GPATCH4, FLAD1

Down-regulated or lower (250):
AAK1, ABCA2, ABCC1, ABHD2, AC010970.2, ADGRL1, ADNP, AFF3, AGRN, AHNAK, AMMECR1, ANKRD11, ANKRD30BL, ANP32B, AP000769.1, AR, ARFGEF3, ARID1A, ATIC, ATN1, ATP2A2, ATP9A, ATXN10, ATXN2L, B4GALT1,
BAG6, BCL9L, BCOR, BICD1, BLOC1S6, BMI1, BMPR2, BRD4, CASZ1, CCNK, CCNYL1, CDR1, CELSR1, CELSR2, CHERP, CLSTN1, CMBL, CMIP, COL12A1, COLEC12, CREB3L2, CREBBP, CRYBG1, DAP, DIAPH1,
DLGAP4, EDEM1, EFNA5, EGFR, ELK4, EP300, EP400, EPPK1, ERN1, FAM110B, FAM120C, FAM241A, FASN, FCGBP, FOXRED2, GATAD2B, GNB1, GNG5, GREB1, GSE1, GSK3B, H6PD, HCFC1, HECTD4, HELZ2,
HERPUD1, HIPK2, HIVEP1, HLA-DQA1, HNRNPD, HOOK3, HSPA5, HSPG2, HUWE1, IFI6, IFIT1, IFIT2, IFIT3, INF2, IQSEC1, KCNN2, KDM6B, KIAA1328, KIAA1671, KIF1B, KMT2A, KMT2C, KMT2D, KMT2E, LAMA5,
LCOR, LMTK2, LRIG1, LRP1, LRRC37A4P, MAP1B, MBTPS2, MCFD2, MDC1, MEGF8, MIDN, MKI67, MLXIP, MT-ATP6, MT-CO1, MT-CYB, MT-ND1, MT-ND2, MT-ND4, MT-ND4L, MT-ND5, MTATP6P1, MTCL2, MYADM, NAV1,
NCOA6, NCOR2, NF1, NFAT5, NFIC, NFIX, NHSL3, NOTCH1, NOTCH3, NPDC1, NPEPPS, NPIPB3, NPTXR, NUP210, OAS2, OAS3, OASL, PABIR2, PABPC1, PACS1, PARP14, PCBP2, PDCD4, PDS5B, PIK3CB,
PIK3R2, PKNOX2, PLBD2, PLEC, PLXNA3, PLXNB3, PMEPA1, PNMA1, POLR2A, POM121, POM121C, PPDPF, PRKACA, PROSER1, PRR12, PRRC2A, PRRC2B, PRRC2C, PRUNE2, PSAT1, PTCH1, PTPN23, PTPRS, PURB, QSER1,
RAB3B, RAPH1, RAVER1, RBM47, RCAN3, REV3L, RFX7, RIPOR1, RNF213, RREB1, S1PR3, SCAMP4, SEC16A, SELENON, SERINC5, SETD1B, SETD5, SEZ6L2, SF1, SFT2D2, SHANK2, SHROOM2, SKI, SLC22A23, SLC31A1,
SLC7A1, SLC7A11, SLC9A1, SMG1, SMG7, SON, SORD2P, SPEN, SRCAP, SRRM2, ST6GALNAC1, STUM, SYT7, SYVN1, TANC2, TBC1D8B, TBL1X, TECRP1, TGOLN2, THBS1, TIMP2, TMEM131, TNRC18, TOP1, TPP1,
TRIM14, TRPM8, TRRAP, TSLIG3B, TTC39B, UBQLN2, UBR4, USB1, USP14, VASH2, VPS13D, WDR26, WNK1, WNK2, WNT7B, WWP1, YLPM1, ZACN, ZBED3, ZBTB20, ZFHX3, ZFP36L1, ZMIZ1, ZNF652, ZNF703
